BRD-K79090631_CGP-60474_HCC515_24_h_3.33_um
Homo sapiens, Harmonizome dataset LINCS L1000 CMAP Signatures of Differentially Expressed Genes for Small Molecules

Set type: small molecule perturbation
Association: gene-small molecule associations by differential expression of gene following small molecule perturbation
Measurement: gene expression by L1000 assay

Increased expression (306):
SERPING1, IFITM1, VLDLR, JCAD, ISG15, METRN, CDH6, PLPP1, LPAR2, PRKCB, FGF13, COXFA4, TSPAN4, KCNK3, PRR7, SLC75A1, MAN2B1, CD3D, C1QTNF3, PTPRC, NMNAT2, IL6R, G0S2, PSME1, HSPB8,
ZNF467, OLR1, CHI3L1, MMP9, SEL1L3, LAPTM4B, PNMA2, MXI1, ADIPOQ, IL1R1, MSRB2, RABGAP1L, SCG2, THY1, PMAIP1, EPHX1, EGR1, SLPI, PRAF2, ALDH5A1, RBP1, AOC3, STC1, PIM1, SRPRA,
GPX3, CENPE, GUCY1B1, IDO1, HLA-DQA1, PCOLCE2, TUSC3, H2BC12, AAMDC, CD47, S100A10, TNFSF10, ADH1B, ACP5, SH2D1A, CRISP3, SLCO1B3, LAMP3, ROBO1, PCP4, SHANK2, LAMP1, TNC, CDKN1C, PSPH,
TCTN1, S100A4, BANK1, DDHD2, SDC2, TSPAN7, KCNMA1, ITK, NR4A2, PLVAP, CELF2, CXCL11, SOX9, GUCY1A1, C3, UBE2E3, PDK4, WDR7, GRIA2, MYCN, CD200, HBE1, SIK3, H3C10, AGT,
EEF1A2, RASA1, SST, SAMSN1, C1R, APOA2, TYROBP, FOS, NKG7, ALK, TMEM176B, ANGPTL2, P4HTM, TCF4, CP, GADD45B, IFI44, FHL1, ASRGL1, SLC2A3, TMPRSS3, NPTX2, FRY, TGM2, CADM1,
REEP5, GPNMB, CLGN, DUSP1, GUK1, CFB, CHRDL1, AQP3, SPON1, RBP4, S100P, MSX1, CXCL10, EIF4EBP1, FOLR1, ATF3, H2BC9, TMEM47, CYTIP, ATP2C1, TPPP3, CKLF, SLC25A14, OPCML, ID4,
GBP1, CCN2, FMO2, FXYD2, POLR2L, IL1R2, HACD1, ATXN1, CST1, DNPH1, LOX, PLAT, TIMP3, CHIC2, PLAAT4, GREM1, BSCL2, ELOB, AMFR, GPR183, ECHS1, CD81, PXMP2, TMEM59, RAI2,
ENPP2, GM2A, NEBL, MEIS1, ATP2B1, ASAH1, NDUFA1, SNX10, ZMYM2, PLS3, ESR1, RPA3, MET, AQP1, ALOX5, LAMP2, RSAD2, CXCL9, PPBP, ADGRF5, ITGB5, TSPAN5, SERINC5, PLEKHB1, BBLN,
CMC4, ORM1, GUSBP3, ASPN, GDE1, MARCHF3, CD8A, RTN3, SSR4, DIPK1A, NPC2, ATP6V0B, ITGBL1, VAT1, RABAC1, LGALS2, TAPBP, HIP1, DUSP22, WSB1, SMARCA4, NTS, MEIS2, SPINT2, DUSP10,
NQO2, CRIP1, H1-2, IFI6, TMED2, KCNAB1, NPL, ZNF331, SOX17, SELENOP, PEG3, CFI, ZSCAN18, SERPINA1, ENO2, ECI1, FZD7, ENPEP, IDS, TMOD1, SLC6A8, KCNE4, SORD, CCL5, PDZK1,
CKB, LOC100505650, PERP, GLUD1, APOBEC3G, CLNS1A, ME1, MAN2B2, CTSL, CD36, COL14A1, 1060P11.3, F12, FOSB, PIN1, UPF3A, EPCAM, ADD3, IFITM2, STAT1, TSPAN3, PIH1D1, CRTAP, GATM, ABCA1,
SLC34A2, CTSD, FGFR3, ECM1, WARS1, PTGS1, EIF5A, AKR7A2, MXRA7, KCNJ16, MPHOSPH8, MCOLN1, SCARB2, CLDN10, NMU, APLP2, TRBC1, CETN2, TM7SF2, RGS5, FAM117A, CXCL5, CFD, H2BC12L, CLU,
GAA, CAV1, SPP1, CPD, ATP6AP1, MXRA5

Decreased expression (214):
CIAO3, DCK, MREG, APOBEC3B, HSPA5, RPL37A, TYMS, VGLL4, CACYBP, MGP, STIP1, CD164, SNRPB, BAZ1A, ACBD3, RGS2, OPN3, PROM1, CSRP1, KLK11, CDCA4, PLCL2, CDK7, NES, TLE4,
EZH2, KRT17, CCT5, LSM6, DLK1, PTX3, EIF5B, LDLR, MRPL12, SCGB2A2, HLA-DRA, MKI67, HSPD1, SEPTIN9, NEAT1, SLC5A3, MSMB, ACSL3, BTG1, MAFF, JCHAIN, MARCKS, CDC20, IDI1, SERBP1,
HOXB7, KRT23, TBC1D4, KIF14, PRPF19, H2AZ2, NMI, RAD23B, NUP50, PLK1, WDR82, TENT4A, RAE1, DNAJA1, GCH1, NRIP1, EFR3A, IGL, ANP32A, ADO, KRT15, USP22, PUF60, SLC38A2, FCGBP,
HERPUD1, IER5, TM9SF3, TNFRSF11B, GPSM2, NOP56, POLE2, IGLV2-23, SRSF1, S100A7, CALM3, FDPS, PIK3R1, BUB3, ASPM, CA12, TUBA4A, SPINK1, HSPA8, PSMG1, KIF2C, SNRPB2, COPB1, AKR1B10, LMNB1,
SOX4, YWHAE, HSPA1A, CEACAM7, EEF1D, IVNS1ABP, LGALS4, TNPO1, DLST, SPRY2, S100A12, PDE4B, USP3, TXNRD1, U2AF1, HSP90AB1, MYBPC1, SLC43A3, KCTD12, ETV5, HEATR1, PNP, CEACAM5, KRT10, OXA1L,
G3BP1, PSMG2, ALDH1A1, CLTC, ZBTB18, CD34, HNRNPU, YWHAB, ATP2A2, IGLL1, TMEM97, CCNA2, HLA-DPA1, RAB22A, KRT14, SLC16A3, TSPAN8, TXLNA, GABRP, ARFIP2, FBL, BTBD3, CD24, PTPRK, MKNK2,
TXNDC9, ME2, LTF, FHL2, CX3CR1, BPHL, RNPS1, PACSIN3, TCF12, TRAPPC3, CD9, PTPRE, MKKS, TRA2B, PCLAF, SERPINB5, CHORDC1, MAPKAPK2, IGHM, IGKC, ATMIN, TPD52L1, JMJD6, CA2, TCP1,
NOL11, CCNB2, HSD17B2, EFHD1, FOSL1, UBAP2, ABCF3, SYNCRIP, CTBP2, SQSTM1, VCP, SMC4, MELK, TSPYL5, CA1, LBR, DST, AUTS2, SUV39H1, RASSF2, DDX3Y, XBP1, HBD, MCL1, TIMM9,
APEX1, TOP2A, L1CAM, ATP1B1, PKM, PCNA, IPO7, DDIT4, FERMT1, INSIG1, ITPKB, SPARC, IDH3B, TFF1
